Gene list: ETNK2
Species: Homo sapiens
Database: Harmonizome dataset LINCS L1000 CMAP CRISPR Knockout Consensus Signatures
Description: ethanolamine kinase 2. The protein encoded by this gene is a member of choline/ethanolamine kinase family which catalyzes the first step of phosphatidylethanolamine (PtdEtn) biosynthesis via the cytidine diphosphate (CDP) ethanolamine pathway. Alternative splicing results in multiple transcript variants. [provided by RefSeq, Jul 2014] (NCBI Entrez Gene Database, 55224)
Link: https://ncbi.nlm.nih.gov/gene/55224
Set type: gene perturbation
Association: gene-gene associations by differential expression of gene A following perturbation of gene B
Measurement: gene expression by L1000 assay

Increased expression (250):
SORL1, DLK1, CD81, ASCL1, OXTR, UBE2S, MBOAT7, LYN, PROM1, MME, IGFBP2, F12, ANXA6, CAPN6, TAPBP, PCCA, AQP9, LTA4H, PTK2, RPS4Y1, FAM120A, FMO5, CLU, ATP5F1D, PXDN,
PADI2, COL18A1, HPRT1, SIRT3, MLF2, YBX3, ARHGEF40, PCP4, ANO1, PAK1, ADD3, MAMLD1, TP53, ZYX, DENND2B, PNMA8A, FAM3C, AKR7A3, GALNT6, AZGP1, DGKZ, TUBB2A, PRMT1, EMX2, LEFTY1,
SERPINA1, CYB561, SIGIRR, PUF60, EPHB4, TUBB4B, ISOC2, RAD23B, ECPAS, LRRFIP1, CD8A, AP2M1, GGH, EEF1D, FBN2, NDRG2, GNAS, MAGEA12, LPCAT1, CDCA4, TMEM255A, EHHADH, GGA1, ADGRE1, FBLN5,
CXCL12, PRR7, EIF4B, AHCY, PTPRE, ACAA1, R3HDM4, TUBB2B, MAP2K6, HLA-DQA1, FAXDC2, CLDN8, SLC5A6, HMGB3, ALDH3B2, XPNPEP1, PIPOX, NFIC, WFDC2, VCAN, CAPZB, GRINA, PEG3, FPGS, BRD4,
GANAB, PPP2R5C, LGMN, TARDBP, ESD, VPS51, TAGLN2, TAF10, RNF167, CCDC47, BSPRY, NOD2, NES, CYP27A1, NAV2, SLC47A1, ATP13A3, FUS, FOXM1, RGCC, EFHD2, SMARCA1, ETS1, SEMA4C, ADAM28,
PODXL, TUBB3, ARID4A, CDC20, ALDH1A2, COPS7A, MACF1, RAB15, SOX2, H1-0, CD3E, NBEAL2, PRKCA, NLGN4X, PRPF19, LMNB2, KLF7, FXYD6, LPP, PABPC3, BOP1, RCAN1, MICALL1, CANT1, PLIN3,
AZIN1, SRI, MPP1, SHLD2, ASF1B, CSNK1E, PELI1, CRABP2, ANPEP, EMD, TFDP1, TSEN34, MTMR11, RTL8C, IMPDH2, SH2D2A, SLC25A13, CLASRP, CD151, SUB1, FKBP10, NBPF10, ADCY3, HCRTR1, NOSIP,
SCRIB, ESR1, U2AF1, OAZ2, ALCAM, NT5DC2, PTPRD, CLDN10, GAMT, DHCR7, MYO5C, NPDC1, NOL3, MPHOSPH9, FLOT2, CHD7, DPP6, RNF130, ABCB1, MTA1, GCA, ALAD, IRF6, BTBD2, ACSL5,
FAM174B, HOMER3, DNMT3B, RUBCNL, QPCT, FMO3, CES1, TMED9, ACP2, SEL1L3, GSTA1, FNBP1, TNFAIP3, GTF2H4, DDB2, RFC2, TMBIM6, LCK, SIAH2, CHRNA1, INSR, AGRN, IRX5, GATAD2A, TRIP13,
STK10, TRAF4, PLEKHJ1, GDPD5, NAP1L4, WNT4, CHST2, GFUS, C1RL, PIP4K2B, LIG1, SLC25A38, RRP12, TMEM204, AKR1B1, PHLPP1, TOR1A, REV3L, NUCB1, LRIG1, DLST, CPSF1, ARPC1B, PON3, MUC2

Decreased expression (249):
PCNA, GJA1, S100A8, ADIRF, H1-2, S100A9, GPRC5A, ADM, DNAJA3, DYNLL1, CSTA, AKR1C3, RIN2, GPX3, KRT17, S100P, SERPINB2, EVI2A, IFI44L, NNMT, FN1, CLEC2B, HSPA1A, CITED2, ARNT2,
TM4SF1, IGFBP5, SRGN, IFI44, CHAC1, DDX42, YTHDF1, TFPI2, COMMD3, PANK2, LPAR6, ASXL2, IFI6, MX1, RNASE1, AKR1C2, AKR1C1, MALL, COLEC12, DDIT3, RSAD2, ADAMTS1, APOD, SNX5, PLAAT3,
NDUFAB1, FLRT3, MMD, TSPAN8, SOX9, CRYAB, JAG1, GALC, CAMK2N1, CAV1, HSPB8, PMP22, PLA2G2A, CD40, TPSAB1, SNRPB2, SIK1, GIMAP6, CXCL11, GNG11, RGS2, LMO3, MAOA, H2AC6, HOPX,
CD69, SLPI, LY96, CENPU, ST18, ALOX5AP, NXT1, PTP4A1, TIMM8B, ENC1, AKR1B10, MAST4, MKKS, JUP, ASS1, CNN3, PPP1R3C, CADM1, SCEL, IFIT3, F13A1, IL18, WSB1, IL1RN, PFDN4,
SLC16A4, ADNP, COL6A3, RNASE6, C21orf91, H2BC5, NID2, ATG3, MCUR1, TGFBI, AQP3, EREG, COX7A1, MAP4K4, IFI27, SMAD3, CA12, NR4A2, GUSBP3, EGR1, KRT15, CST6, SGCB, IFIT1, CCNG2,
NSFL1C, BEX1, SAMSN1, BICC1, ATP9A, FRZB, SERPINE2, AREG, S100A4, VAMP8, GCNT3, FXYD3, AGTR1, DSTN, SNAI2, SNRPG, AHR, PPARG, RCAN2, HSPA6, AGR2, TMEM230, CAVIN1, RTP4, VCAM1,
SLC7A11, CDS2, MT1E, AKAP12, IGFBP4, NPY1R, HK2, ADCY9, FOXF1, HERC6, NELL1, SLC4A4, RPS27L, COXFA4, C1QA, PDE4D, SLC38A2, RDX, NDUFS4, ARHGAP29, TPD52L1, C3, EPHA2, AMIGO2, EMP1,
GCLM, VEGFC, DDRGK1, ZNF532, IL6, PCOLCE2, BMP2, KLF9, INPP4B, CHN2, SLN, RIT1, TEAD1, KRT13, ZBED2, NDUFB2, ZNF395, HDAC9, DNAJC15, SLC7A5, CASP10, ELL2, CSGALNACT1, AQP1, SCGB2A2,
FUT8, COG7, MX2, ATP5PD, SH3GLB1, NDUFA6, GMFG, THBS1, ABCC1, MAF, BMERB1, MMP1, MSANTD2, DNALI1, UBE2L6, CRIP1, TSPAN7, DUSP5, CRCT1, MET, CCL2, ID3, IL6ST, CNIH4, JCHAIN,
CEACAM6, RCHY1, ADIPOQ, AFF1, GLRX, PYCARD, LPAR1, DEFA4, FEZ1, HPGDS, CLEC3B, FRMD4B, PRR4, GTF2B, PCK1, MITF, ELOB, MRPL18, TXNDC15, COL11A1, PDLIM5, WTAP, CTSK, FOSB
